Organism: Homo sapiens
Source: Enrichr library HDSigDB Human 2021
Set type: gene signatures collected for Huntington's disease research
Resource: https://www.hdinhd.org/

Genes (53):
PRDX3, PRKAA1, GSTP1, GSS, NAMPT, PPARGC1A, GSTM5, PRKAG1, GSR, TXNRD1, SP1, GSTA3, TXNIP, SESN2, HTT, PRKAB2, UCP2, GPX1, MSRA, FOXO3, FOXO1, GSTA1, PPARG, TXNRD2, GCLM,
HMOX1, TXN, SESN1, GCLC, PRDX1, TP53, TXN2, SCP2, STK11, SESN3, KEAP1, SIRT1, GSTA2, GSTA5, RXRA, SOD1, PRKAA2, NFE2L2, NQO1, SLC7A11, GSTM1, PRKAB1, PRDX5, PRKAG2, SOD2,
ESRRA, CAT, PRKAG3

Gene set: Role Of Sirtuin1 And PGC1-alpha In Oxidative Stress In HD CHDI120
